Set: methylprednisolone-3183
Species: Homo sapiens
Database: Harmonizome dataset CMAP Signatures of Differentially Expressed Genes for Small Molecules
Set type: small molecule perturbation
Association: gene-small molecule associations by differential expression of gene following small molecule perturbation
Measurement: gene expression by microarray

Increased expression (97):
A1CF, ABCB6, ADAM22, AFDN, AFDN-DT, ALDH1A2, APLP1, APP, ARG1, ARHGDIG, ASIP, AZGP1, BCL11B, BDNF, BTF3P11, C3orf36, CABP2, CACNG1, CCL2, CD22, COX6A2, CPNE7, CYP3A5, CYSLTR1, ESR1,
FGD1, FGF22, FH, FKBP10, FSCN1, FSCN3, FSTL3, GM2A, GPR68, GPSM3, HAMP, HOXD9, HPCAL4, HTR6, ID4, IHH, IRF4, ITGB2, KCNG1, KHDRBS3, KLF6, KLF8, KLRD1, LILRB2, MARK1,
MAU2, MS4A1, MTHFR, MYCL, N4BP3, NDST1, NOX5, NR3C1, NRP2, PBOV1, PCSK6, PDE4C, PEG3, PIGO, PKNOX2, PMS2P3, POFUT1, PRAMEF10, PRB1, PRX, PSMB1, PTPRM, RAB6B, RGS5, SFI1,
SFTPB, SGCD, SHANK2, SLC14A2, SLC18A2, SLC35A2, SLC9A3, SPAG8, SPRR1A, SRSF7, SV2B, TAP2, TAS2R10, TAT, TIMELESS, TNFRSF11B, TNS1, TSKS, TTLL4, WHRN, ZNF235, ZNF81

Decreased expression (99):
A4GALT ACBD4 ADCY6 ADCY7 ADM AFAP1 ALOX5AP ANP32A-IT1 ARHGDIB ARHGEF16 ARHGEF6 ART1 ATAD5 ATP13A2 ATP7B BBC3 CCDC69 CD53 CHKB CNNM1 CRYBG3 CYP2R1 DDIT3 DHX8 DOC2A
EEF2KMT ENTPD5 EXOC6B FAM169A FLJ11710 GNG7 GPRC5C GPX1 GPX2 GUSBP3 H2AC16 H2BC4 HIRA ITGA10 KCNMB3 KDM8 KIF13A KIF13B KRT83 LDHB LHX1 LHX6 LINC03124 LLPH LOC729164
LYZ MAN2C1 MAPK8IP1 MBOAT2 MCOLN1 MED9 MMP15 MPO NDST2 NLRX1 NPIPB3 PIK3R2 PLXNA3 PNPLA6 PODXL2 PRRG4 RAD54L2 RFNG RNF31 RNPEPL1 SEMA4D SLC36A1 SLC44A1 SLC66A2 SMAD5
SNAPC2 SPTLC3 SRGN STAG3L4 STARD5 STX1A TNRC6B TRAPPC14 TRMT9B TTC33 USB1 VASH2 VPS39 VPS50 WNT10B WWC2 ZBTB44 ZC3H12A ZCWPW1 ZMAT5 ZNF227 ZNF324 ZNF510 ZNF573
